Set: Furosemide_SW 1271
Species: Homo sapiens
Database: Harmonizome dataset Tahoe Therapeutics Tahoe 100M Perturbation Atlas
Description: Furosemide perturbation in SW 1271 cell line (Tahoe Therapeutics)
Set type: drug perturbation
Association: gene-drug perturbation associations by differential expression of gene following drug perturbation
Measurement: gene expression by RNA-seq

Increased expression (100):
AHNAK PALM2AKAP2 MACF1 IGFBP3 FNDC3B IMMP2L ATXN1 HSP90B1 SMAD3 CD44 CRIM1 ITGA2 SMYD3 DSCAM NAV2 PRELID2 ERC2 ANKRD11 SVIL PRKCA LRRFIP1 PLOD2 NT5E ASPH TRIO
TBC1D8 DST INTS6 ANO6 PBX3 HNRNPA2B1 AGAP1 ITGB1 AHNAK2 LPP RAD51B NFAT5 PITPNC1 HIVEP2 CAPRIN2 YAP1 EIF4G2 IL1RAP KCNMA1 IQGAP1 MYH9 FLNB ARID1B ERC1 MKI67
ERCC6L2 DDX5 ZFAND3 HSP90AB1 SQSTM1 ARHGEF28 APLP2 SLC38A2 MAP3K5 MBD5 BCAR3 ZSWIM6 LOC112694756 EEF2 PARP4 HSP90AA1 NBEA AKAP12 CCDC91 PPFIBP1 ANKRD28 STXBP1 GBE1 PDE4D FMNL2
BICD1 IGF2BP3 SON FER VMP1 FLNA ELL2 FBXL7 WWTR1 BABAM2 APP OGT ACTN1 DGKD PYGL TJP1 SEPTIN9 BDP1 FAM168A CKAP5 BOD1L1 GOLGB1 RALGAPA2 VCL BHLHE40

Decreased expression (100):
VIM, TMSB10, PTMA, RPLP1, GAPDH, PHLDB2, PNRC1, LDHA, RPS23, TPT1, B2M, HILPDA, NALCN, EIF1, GNAS, RACK1, BTG1, CALM2, FTL, RPLP0, VDAC1, RPL32, GOLGA4, RPL15, TIMP1,
HSPA5, RPL11, RPL12, CXCL8, RSAD2, CALM1, RPS21, DDX60, HMGA1, RPL36, PFN1, RPS28, RPS6, RPL35A, EIF5AL1, S100A6, IER3, ENO2, RPL9, RPS16, UQCRQ, TPI1, ISG15, WARS1, RPS20,
NPR2, RPS15, MARCKS, ARPC5, IGFBP4, PARD3, RPS24, RPL19, RPS19, IFITM3, CD55, RPL31, NACA, RBM25, WDR45B, RPS8, RNF168, UBA6, CNOT2, GGNBP2, ENKUR, LMO7, RPL23, RPS25, COXFA4,
MYL12B, TMEM161B, TM4SF1, RPS14, SAR1A, RBM39, ZEB2, TTK, RPS17, PLIN2, PPIG, CEBPB, PAG1, RPL30, CAPNS1, TSPAN4, NPEPPS, CCT6A, PDLIM5, NPC2, DNAJC25, CHCHD2, B4GALT5, AP3B1, CFH
